Organism: Mus musculus (genes given as human orthologs)
Source: ChEA3 benchmark signatures
Content: genes that go up after a single transcription factor is knocked out, knocked down or overexpressed (GEO study)

Genes (254):
YWHAB RAN DUSP9 RPL18A PRSS8 ATP6V0D1 SLC25A4 CSRP1 CCNG1 NDFIP1 PCOLCE JUND ANXA3 MGAT4B RPL4 LXN CCN2 KRT7 P4HB BASP1 BEX1 S100A6 PLP2 ASCL2 HMGCS1
PABIR2 CUL4B CS CLIC4 CCN1 RPS29 HACD1 CAPNS1 CLDN7 S100A11 TFAP2C EEF1A1 IGF2 REEP5 KRT18 VDAC1 RPL27A TPM4 RPL23A CD9 RPL7 HMGB2 CNIH1 MYL11 AP2S1
RPS10 ATP6V1F NME2 CALM2 KLF6 HNRNPK ACTA1 TMSB10 LEFTY1 SH3BGRL3 GAB1 ATP5PB RHOA RABAC1 CDC42 FABP3 CALCOCO2 CDKN1A SLC2A1 PLAC1 PDGFC CNN2 AKR1A1 EFHD2 FYRD1
CEBPB CHMP4B SQSTM1 SPARC H3-3B TSEN34 HMGN5 ANXA5 CSTB EHD1 NDUFB11 VCP UBA52 LAPTM4A HSD17B11 GJB5 MBNL3 KRT19 ORC6 MYL12A GJB3 ACTG1 IRX3 RAP1B CDC34
ATP6AP2 CD164 CUL7 FTH1 PDIA3 TCEAL9 RPL8 HSPA5 NDUFA13 PTTG1 ANXA2 RPL39 GLRX5 ACTR2 RPS15A DEGS1 LARP4B HMOX1 APRT PAICS TSC22D1 HSPA1B MAP1LC3B CRIP2 SCT
TMCO1 TPT1 NR1I4 CD81 PRR13 GDI2 AP2M1 YWHAH SMYD2 APOC1 CEP170B COL4A1 PERP CKB PTGR1 COX6A1 DDB1 BSG RPS24 SFMBT2 TMA7 EEF1B2 TMBIM6 LASP1 AMOTL2
PRTG TPM1 B2M RPL11 KRT8 PPP1CA UBC RPLP0 TAGLN2 B4GALT1 EMB LAMP1 DUSP1 TIMM17A SEPTIN9 CALM1 MYADM PEG3 COL18A1 RBMS1 BEX3 HCK FXYD6 LBR TAGLN
MYL6 FAM43A PAWR CALD1 FEM1B GALK1 TUBB6 CDKN1C LGALS1 RBBP7 SNX17 TMED2 HSPB1 MDH2 SSR3 FKBP9 ID2 RPS11 SEPTIN7 GLUD1 RHOB COX5B CST3 ATP6V0E1 FOLR1
RPL35 RPS28 CALR ARPC3 COL4A2 RPL17 DAP CKS1B IGFBP3 SIN3B CTNNA1 CRIP1 MT2A CITED2 DAG1 HSPA8 SPTAN1 LLGL2 TAX1BP3 MYH9 PACSIN2 H19 CDH1 CYBA EEF2
HIC2 ACTR3 LRPAP1 ARPC1B LGALS3 PHLDA2 GNB2 PSAP GRN CTSL TJP1 GPX4 FGFBP1 TUBA1A NRK PDGFA APOE BCAP31 NPTN PLIN2 RAB5A UQCRB GABARAPL2 ATXN10 ACTN1
CLDN4 SLC38A4 ARPC2 HAT1

Experiment: SOX2 KD MOUSE GSE39771 CREEDSID GENE 1757 UP
